STK3 knockdown 96h HA1E
Homo sapiens, Enrichr library L1000 Kinase and GPCR Perturbations

Set type: genes differentially expressed after knockdown, knockout, mutation or overexpression of the named gene
Resource: https://clue.io/

Up-regulated or higher (300):
ACR, ADAM18, ADAM20, ADAM22, ADAMTS13, ADAMTS8, ADCK2, ADCYAP1R1, ADGRL1, ADORA1, AFDN-DT, AKAP17A, ALDOC, AMELY, ANKS1B, AOC2, AP1G1, APC, APC2, ARFGEF1, ARFGEF2, ARHGEF26, ARSD, ATOH1, AVPR2,
BCO1, BICRA, BRINP2, BTN2A3P, C2CD3, CABP5, CACNB3, CACNG5, CADPS, CASP5, CASP9, CASS4, CC2D1A, CCDC30, CCDC7, CD101, CDHR5, CDK5R1, CEBPA, CELF1, CEP72, CERNA1, CES1, CETN1, CFAP44,
CHODL, CHST5, CLOCK, CNOT4, CNOT6, CNR2, CNTN2, CROCCP3, CRY2, CSPP1, CTAGE1, CUL3, CXCR4, CYLC1, CYP2U1, CYTH2, DAPK2, DBP, DCLK2, DDR1-DT, DGKG, DLGAP1, DMC1, DMPK, DMWD,
DNAH6, DNAH9, DOCK6, DPY19L1P1, DTNA, DTX3, DUSP21, EDA, EDRF1, EFCAB6, ELK4, EMSY, EPHA5, EPM2A, ERBB3, ERC2-IT1, FAM204A, FARP2, FASTKD2, FBXO38, FBXW10B, GEMIN8, GFM1, GFOD1, GLE1,
GLP1R, GNAZ, GOLGA1, GPR22, GPR45, GREB1, GRIK1, GRIN2B, GSN-AS1, GSTM4, H2BC15, HCG4B, HIF3A, HNF4A, HTR1E, IFNA2, IFNA6, IFT22, IGH, IGSF9B, IKBKB, IKZF1, IKZF4, IMPG2, INVS,
IQCE, IRGQ, IRS4, KATNIP, KCNE2, KCNIP1, KCNJ14, KIAA0319, KIAA1549L, KLHL12, KLHL20, LMBR1L, LOC100130741, LOC100507619, LOC284244, LUZP4, MADCAM1, MAGEB1, MAK, MAP1A, MAPRE2, MAU2, MC2R, MC5R, MED12,
MED25, MGC2752, MKRN7P, MMP26, MOGAT2, MSH6, MTNR1A, MTOR, MYH15, MYT1, NDUFA5, NLGN3, NLRP3, NOS1, NPFF, NPHP4, NRL, NRXN2, NTSR1, NUP160, OBSCN, OR10H1, OR2H1, OR2S2, OR7C1,
PACC1, PAK1, PCDHGB6, PCDHGC3, PDE6A, PEX16, PEX5, PHF2, PHF20L1, PIK3R4, PLAAT2, POLH, POLR1C, PPARD, PPP5C, PRDM13, PREX2, PRKCQ, PRPF31, PTCH1, PTPRJ, PTPRN2, PXN, QSER1, QTRT1,
RADX, RALGPS1, RANBP10, RASGRF1, RBBP9, RBM48, RDH8, REL, RFX3, RGS6, RNF8, ROM1, RORB, RPGRIP1, RPS14, RPS28, RPS2P45, RRH, RRN3P1, RUBCN, SAMD4B, SCAPER, SGCB, SH2D3A, SIN3B,
SIRPB1, SIRT4, SLC12A3, SLC2A4, SLC66A3, SLC6A16, SLCO1A2, SMG6, SMIM2, SNAPC3, SNHG20, SNX13, SPACA1, SRGAP3, STAP2, STRN, SYN2, TAB1, TAF1C, TAF6L, TAF7L, TAS2R13, TAS2R14, TBC1D29P, TBR1,
TBXA2R, TEC, TEX15, THRA, TIMM50, TMLHE, TRIM3, TRMT1, TRPM1, TSC22D3, TSPY1, TTLL4, TUBA8, UBR2, ULBP1, USP34, USP46, USP53, VAV2, VAV3, VN1R1, WRNIP1, XCR1, XIST, ZBTB39,
ZBTB44, ZBTB6, ZCCHC4, ZIC4, ZKSCAN5, ZNF137P, ZNF227, ZNF235, ZNF3, ZNF304, ZNF324, ZNF337, ZNF34, ZNF343, ZNF419, ZNF446, ZNF507, ZNF576, ZNF586, ZNF623, ZNF701, ZNF79, ZNF814, ZSCAN26, ZZEF1

Down-regulated or lower (300):
ABCB8, ABL2, ACTB, ACTG1, ACTR2, ADAMTS3, ADAR, ADM2, AGRN, AIMP2, AKAP5, ALG12, ALKBH4, AP1G2, APEH, ARAF, ASIC4, ATAD3A, ATP2B3, ATP6V0A2, B4GALT7, BCKDHB, BFSP2, BMP2K, BRF1,
BTF3, C1GALT1C1, C5orf15, CAD, CBFB, CBLB, CBX5, CCDC85B, CCIN, CCN1, CCNK, CCR10, CCT8L2, CDC20, CDC50A, CDK16, CDKN2A, CDKN2A-AS1, CENPT, CGGBP1, CHAF1B, CHRNE, CLDN9, CLK2, CLN6,
CNOT9, COL1A1, COLEC10, COLQ, CORO7, CPSF6, CRH, CRYGC, CSRP1, CSTF1, CZIB, DDX28, DECR2, DHX58, DNAJB12, DNAJC1, DNAJC8, DR1, EEF1D, EIF4E2, EMC1, ENOX2, ERCC2, ERG28, ETV7,
EXOSC9, EXT1, EXTL1, F10, FAAP100, FAM66D, FAM76A, FAM86C1P, FANCA, FCN2, FGF6, FHIP2B, FNDC8, FSTL1, FUT7, GALK1, GDF11, GHSR, GLRX3, GMEB1, GNL3, GPATCH3, GPATCH4, GPBP1L1, GPKOW,
GPN1, GPN2, GPR132, GPT, GRM4, GUCA1B, H2AC4, H2AX, H2BC3, H3-4, H3C1, HAUS7, HDAC6, HMBS, HMGCL, HMGXB4, HTT, IARS1, ICMT, INF2, INPP5B, IPO5, JPH2, JPT2, KAT8,
KDSR, KIAA0586, KREMEN2, KRT33B, KSR1, LAMP2, LHX5, LINC02249, LOC100294145, LSM12, LTF, MAL, MAP3K6, MAP7D3, MBL1P, MCMBP, MCRS1, MELK, METTL13, MGAT2, MIF, MLST8, MPG, MRPL52, MRPS34,
MSL3, MTHFD1, MYL12A, NAGLU, NBR2, NCAPH2, NDUFA2, NDUFB11, NECTIN1, NF2, NGF, NOP14, NPAS1, NPPB, NUBP2, NUDC, NUDT7, NUP54, NUSAP1, OTUD4, P3H1, P3H3, PA2G4, PAQR4, PARD6B,
PATZ1, PBRM1, PCNA, PEF1, PGP, PIGC, PIGQ, PITPNB, PLK4, PODXL2, POLR1E, POLR2I, POLR3K, PPCS, PPP1R8, PQBP1, PRDX3, PRKCG, PRORP, PRPF40A, PRR14L, PRR16, PSMB4, PSME1, PSME2,
PSMG1, PTP4A2, PYGO1, RAD51B, RCC1, RCN2, REEP5, RGS14, RPA1, RPL14, RPL15, RPL19, RPL27, RPL34, RPL37, RPL39, RPL4, RPN1, RPS13, RPS15A, RPS16, RPS17, RPS25, RPS27, RPS29,
RPS6, RPS8, RPSA, RRAGB, RUNX2, SARDH, SARS2, SEMA7A, SERBP1, SHBG, SHMT1, SIKE1, SIL1, SKP2, SLC18A3, SLC35A2, SLC6A7, SLC7A1, SMG5, SNTB2, SPART, SPCS3, SPN, SPOUT1, SRRM1,
SSR1, STK3, STUM, SUZ12, TBL3, TCOF1, TECR, TES, TFDP1, THOC5, THOC7, TIAL1, TIMM17B, TLE6, TM9SF2, TMEM11, TMEM115, TMEM222, TMUB2, TMX1, TOE1, TOP3B, TPI1, TPM1, TRGV5,
TRPV5, TTLL1, TUBG1, TUSC2, TYMS, UBR4, UCN, UMPS, UROS, USP22, USP48, VGLL3, VPS26A, VRK1, VWA7, WDR59, WDR62, XPO6, YARS1, YIPF1, YY1, ZMAT5, ZNF35, ZNF639, ZSCAN12
